Organism: Homo sapiens
Source: Enrichr library LINCS L1000 Chem Pert Consensus Sigs
Set type: genes differentially expressed after treatment with a drug or compound
Resource: https://maayanlab.cloud/sigcom-lincs/#/Download

Up-regulated or higher (249):
ABCG2 ABHD5 ACTA2 ACTG2 ADAMTS1 ADD3 ADIRF AEN AIM2 AK4 ALOX5AP ANXA1 ANXA6 AP1S1 AQP3 ARAP2 AREG ARHGAP6 ARHGDIB ARHGEF3 ARHGEF6 ARPC1B ARPC5L ASCC3 ASPA
ATF3 ATF5 ATP5MC1 B4GAT1 BAALC BASP1 BAX BBOX1 BCL2A1 BCL3 BHLHE41 BIRC3 BLNK BTG2 CA12 CAMK2N1 CARMIL1 CASP4 CCL2 CCN1 CCND2 CCNE2 CCNG1 CD53 CDC123
CDKN1A CFD CFLAR CH25H CIAPIN1 CLTB COBL CRYAB CRYBG1 CSRP2 CTSS CX3CR1 CXCL1 CXCL8 DAXX DDB2 DDIT4 DEFB1 DGKA DHRS2 DKK1 DUSP5 DUSP6 DUSP7 ECI2
EHD3 ELK3 ENC1 ERAP2 ESR1 F2RL1 FAH FAM107A FAS FDX1 FDXR FERMT1 FEZ1 FGFBP1 FHL2 FLRT3 FXYD3 GALNT6 GATM GBP2 GJA1 GPM6B GPRC5A GPX2 GRB2
GSTO1 HBB HERC6 HIGD1A HILPDA HMGCS2 HMOX2 HOMER1 HSPA8 HSPB8 ID1 ID3 ID4 IER3 IFI16 IFI44 IFI44L IFIT1 IFIT3 IFRD2 IKBKE IKZF1 IL1B ISG15 ISG20
ITGB4 JPT1 KCNJ16 KCNN4 KLK10 LAMC2 LAPTM5 LRP4 LRRN3 MAK16 MCL1 MMP12 MNDA MRPL15 MRPS7 MX1 NAT1 NBN NEBL NFIB NFKB1 NFKBIA NME1 NMI NR2F2
NRCAM NRN1 NTRK2 NUDT4 NUP85 OAS1 OAS2 OAS3 OASL OLFML3 P2RX5 PCNA PEX3 PFKFB3 PGAM1 PHLDA1 PHLDA3 PIM2 PLAC8 PLAUR PLEK PLK2 PLTP PNO1 PON2
PPARG PPP2R2A PRKCA PSMD11 PSMD5 PTPN6 PTPRZ1 PTX3 RGS2 RND3 RPS27L RPS6KA1 RTP4 S100A11 S100A2 S100A9 S100P SASH3 SCGB1D2 SCGB2A2 SELENOT SELL SERPINA1 SERPINA3 SERPINB5
SERPINB8 SESN1 SH3GL2 SLA SLC1A1 SLC25A37 SLC2A3 SLC2A5 SLC30A1 SLPI SMAD3 SNAP25 SNX11 SORD SORL1 SP110 SPRY2 SRPX2 STK17A STOM TACSTD2 TCN1 TFF1 TFPI2 TGFBR3
TIGAR TIMM8B TMEM100 TMT1A TNC TNFAIP8 TNFRSF10B TP53I3 TPBG TPM4 TRIAP1 TRIM14 TRIM22 TRIM29 TRIM32 TRIP6 TSPAN5 TYMS UCK2 VAMP8 WNT5A ZMAT3 ZNF586 ZYX

Down-regulated or lower (245):
BIRC7, HMGB3, BSG, TCEA2, RPS4Y1, FAM117A, BPIFA1, NBPF10, NPC1, ARMCX1, SH3BP4, ISYNA1, THBS3, UBXN1, ARNT2, NUPR1, PRKAR1A, PROM1, XYLT1, TUBA1A, FUT1, KIDINS220, BANP, HLA-DQA1, NKX2-1,
TRIO, PDPK1, TPP1, IFT122, HNRNPA3, HNRNPH2, CDK11A, CDIPT, CDK19, SPINK2, MCOLN3, RB1CC1, TSPYL5, MLF1, EIF3L, SLC22A3, TSPAN4, AKAP9, CREBL2, SFRP4, COMP, UPF3A, POSTN, LGSN, PLD3,
NOTCH2NLA, SRD5A1, KLHL24, BRD4, ADO, BCAM, PCMTD2, KCNS3, KLHDC2, AHCYL2, AKR1B1, ANKRD27, SERPINF1, GOLGA8A, INSR, WDR19, GLS, GNA11, NUCB1, CHAC1, FGF9, CYB5R3, WASF1, VKORC1, COL1A2,
COL2A1, DEK, RAMP1, CLGN, DDIT3, PNPLA6, RBM3, WHRN, HLA-B, EIF4A2, PPFIA1, TXNIP, LRPPRC, NDUFA5, PPP1R7, POLR2I, NOP53, PENK, BEX1, CHI3L1, EEF2, PLEKHM1, IGFBP1, DMPK, RNMT,
SPG7, NEDD4L, OAT, TMSB15A, ATF2, UAP1L1, ELOVL5, GPX4, HDLBP, TM7SF2, CLCN7, LGALS2, ITGA7, STK25, CXCL9, TSC2, HBS1L, PDE10A, DVL1, CYP1B1, VPS35, TP53, ALDH2, CCN3, SLC7A1,
CTSA, IGHMBP2, FZD5, NPIPA1, ARL6IP1, PPM1B, SOX11, PFKL, LGR5, SFTPB, EIF2AK1, FTH1, PEG10, SPG21, RAD17, FGG, SOD2, ACADVL, TBCD, BAG6, MCOLN1, AGAP1, EPHX1, CIT, HERPUD1,
PCP4, PRUNE2, UBE4B, HERC2, SCG2, LRRC15, EPCAM, KDELR1, HSPG2, SPSB3, KCNE4, DLGAP4, IRS2, ARG2, RRBP1, IARS2, RETREG2, PPP2R5C, DOCK1, IFRD1, PNKP, REPIN1, NUDCD3, OBSL1, MYO1D,
FKBP1B, FBXO11, PTP4A3, SLC12A7, CD46, TES, CLEC3B, ANKRD10, CALCA, SFTPA2, CPE, HLA-DPB1, ZCCHC14, TLN1, PAN2, AP3D1, AKR7A2, LUM, COL3A1, NXN, VEGFA, FADS2, TRIB2, CPB1, ATG4B,
MBP, TENT4A, STK39, DAPK1, NPC2, ADGRF5, PRKAR2B, TOGARAM1, SNRNP200, MFAP5, CHKA, UBE3B, ASPN, GPNMB, RAD21, BTBD3, NMU, DSP, PKD1, FARP1, DNAJA3, CCDC92, CILP, IFT81, HS2ST1,
TXNRD1, EXT1, EXOC3, AP5Z1, GGA1, PMEL, P4HTM, HDAC6, CDC25B, NNT, GMCL1, DDAH1, SMC1A, COL11A1, HOOK2, HAGH, FBN2, DLK1, DEPP1, TIMP3

Set: barasertib-HQPA
